Organism: Homo sapiens
Source: Harmonizome dataset Carcinogenome Chemical Perturbation Carcinogenicity Signatures
Set type: small molecule perturbation
Association: gene-small molecule perturbation associations by differential expression of gene following small molecule perturbation
Measurement: gene expression by L1000 assay

Increased expression (9):
- CCDC92 (coiled-coil domain containing 92)
- ANO10 (anoctamin 10)
- NUDT9 (nudix hydrolase 9)
- EIF2B5 (eukaryotic translation initiation factor 2B subunit epsilon)
- KIF5C (kinesin family member 5C)
- GALNT6 (polypeptide N-acetylgalactosaminyltransferase 6)
- LRPAP1 (LDL receptor related protein associated protein 1)
- HBA1 (hemoglobin subunit alpha 1)
- PIGB (phosphatidylinositol glycan anchor biosynthesis class B)

Decreased expression (16):
- CD58 (CD58 molecule)
- MT2A (metallothionein 2A)
- CCDC86 (coiled-coil domain containing 86)
- RPA3 (replication protein A3)
- PARG (poly(ADP-ribose) glycohydrolase)
- OXA1L (OXA1L mitochondrial inner membrane insertase)
- TRAPPC3 (trafficking protein particle complex subunit 3)
- PMS2 (PMS1 homolog 2, mismatch repair system component)
- MRPS16 (mitochondrial ribosomal protein S16)
- FUBP3 (far upstream element binding protein 3)
- ACOT13 (acyl-CoA thioesterase 13)
- PUM1 (pumilio RNA binding family member 1)
- MRPL44 (mitochondrial ribosomal protein L44)
- HSD17B8 (hydroxysteroid 17-beta dehydrogenase 8)
- ATF4 (activating transcription factor 4)
- CD3E (CD3 epsilon subunit of T-cell receptor complex)

Gene set: CRCGN015_MCF10A_48H:P16
amsonic acid 100.55 um perturbation at 48 h in MCF10A (Carcinogenome)
